# Doxazosin-500 mg/kg in Water-Rat-Heart-3d

Organism: Rattus norvegicus
Source: Enrichr library DrugMatrix
Set type: genes differentially expressed in rat or human cells and tissues after a compound
Resource: https://ntp.niehs.nih.gov/drugmatrix/

Up-regulated or higher (310):
Abhd18 Acaa2 Acadl Acadm Acadvl Acox1 Acsl1 Adamtsl4 Adprhl1 Ak3 Akr1a1 Akr1b1 Anxa2 Anxa5 Apoe Apol9a Aqp7 Arhgap21 Arid2 Ascc3 Atad1 Atp13a1 Atp1b1 Atp5mc1 Atp5mc2
Atp5pb Atp6v1f Bckdhb Bnip1 Bola1 Bsg Btbd8 C1qa C1qb C1qc C20h6orf136 Cavin3 Ccng1 Cd36 Cd63 Chkb Cidea Cisd3 Clpp Cmbl Cmpk2 Cmtr1 Coa5 Copb2 Cops9
Coq10a Coq7 Cox10 Cox5a Crat Cryab Csde1 Csrp3 Ctsh Ctss Cxcl10 Cxcl9 Cyp1a1 Cyp4b1 Dcxr Ddx1 Decr1 Depp1 Dhrs7c Dmac1 Dnajc8 Dsp Echs1 Eci3 Eif2s1
Ephx2 Exosc4 Fam111a Fam98a Farsb Fh Fhl2 Fnbp4 Folr1 Fth1 Fuom Gars1 Gatad2b Gbp2 Gda Gfm1 Gipc2 Glod5 Gnb3 Golga4 Gpc1 Gpihbp1 Gpx3 Grm7 Grpel1
Gsta2 Gstp1 Gypc Hadhb Hcfc1r1 Helz2 Herpud1 Hfe Hipk1 Hrc Hspb6 Htra3 Id1 Id3 Idh3g Ifit1 Ifit2 Ifit3 Inpp5f Irf1 Irf7 Irf9 Isca1 Itgb1bp2 Ivd
Ivns1abp Jtb Kansl2 Kat2b Kcna2 Kdelr1 Khdc4 Khk Klf9 Kmt2b Lamp1 Lamtor1 Lamtor2 Ldhb Lgals3bp Lias LOC100125365 LOC100910973 LOC120101643 Lrrfip2 Macrod1 Map2k1 Mcee Mcrip2 Mdh2
Med1 Mims1 Mlycd Mpc1 Mrpl9 Mrps16 Mrps18b Mrps24 Mrps25 Mrps35 Mrps5 Mrps9 Mtch2 Mtus1 Mybpc3 Mylk3 Nap1l4 Naxe Ndrg4 Ndufa10l1 Ndufa5 Ndufaf8 Ndufb8 Ndufs7 Nedd4
Nfkb1 Nipsnap1 Nlgn2 Npm1 Nqo1 Nrbp2 Oas1k Oasl Obscn Oxa1l Pbld1 Pccb Pdk1 Pdk4 Pdlim1 Penk Per1 Phldb1 Phospho1 Pitpnm1 Plaat3 Plcg1 Plekhf1 Plxnb1 Pnpla2
Poglut3 Polr2c Popdc1 Popdc2 Ppp1cc Ppp2ca Prdx1 Prdx2 Prodh1 Prpsap2 Psma1 Psmb10 Psmb3 Psmb7 Psmb9 Psmc1 Psmc5 Psmd11 Psmd2 Psmd3 Psme1 Psme2 Psmg1 Ptcd3 Ptgr1
Ptp4a3 Pttg1ip Pxmp2 Pxmp4 Rab11a Rab3a Rarres2 Retsat RGD1309362 RGD1561181 RGD1564906 RGD1565889 Rmnd5a Rnf10 Rnf114 Rpl10a Rps10 Rps15 Rrad Rraga Rsad2 RT1-Da S100a4 Samd9 Samm50
Sar1b Sars1 Schip1 Scn7a Sdhb Selenop Serping1 Serpini2 Sesn1 Shfl Shisa5 Sirt5 Slc12a7 Slc16a1 Slc25a20 Slc25a3 Slc4a3 Slc7a6 Smtn Xdh Sp110 Sp140 Srsf5 Stat1 Stat2
Stmp1 Stx4 Tap1 Tarbp2 Tcea3 Timp4 Tle5 Tmem126a Tmem134 Tmem14c Tmem212 Tmem50a Tmem82 Tnfsf12 Tnni3 Tns1 Tob2 Tp53i13 Trim63 Trim72 Tst Ttc1 Txnip Ube2l6 Ubl4a
Ubqln4 Unc119 Upp1 Use1 Usp18 Usp2 Vdac2 Vps29 Wbp2 Ypel3

Down-regulated or lower (290):
Abra, Acat1, Acot13, Acss2, Acta1, Acta2, Actn2, Actr10, Adsl, Auh, Akap17a, Akt1, Alas1, Alkbh3, Amfr, Ankrd10, Ankrd13c, Apoo, Arf4, Arl6ip5, Atp2b1, Atp5f1a, Atp5f1c, Atp5mc3, Atp5mf,
Atp6v0b, Bag3, Bcap31, Bex3, Btbd1, Bzw2, C17h6orf62-ps1, Calm2, Calm3, Casq2, Cav1, Cavin1, Ccdc80, Ccnd2, Ccni, Cd74, Cfl1, Chpt1, Churc1, Ciao2b, Cisd1, Ckm, Clic2, Clpx, Cltc,
Clu, Col4a1, Col4a5, Col5a1, Col5a3, Col6a1, Col6a3, Cox6a2, Cox7b, Cox8b, Cpt1b, Cr1l, Cs, Cxxc5, Dab2ip, Ddx6, Dlat, Doc2g, Dstn, Dusp3, Dusp7, Dync1i2, Dync1li2, Dynll1, Dyrk2,
Ece1, Eef1b2, Eef1g, Egln3, Ehd1, Ehd4, Eif3h, Eif5, Eln, Emc10, Esd, Etfb, Fabp4, Fblim1, Fbxw5, Fhl1, Fmc1, Fos, Fyttd1, Gabarap, Gask1b, Gbe1, Gja1, Hadh, Hand1,
Hdac7, Hhatl, Hk1, Hmga2, Hmgn1, Hnrnpk, Hnrnpm, Hopx, Hsbp1, Hspb7, Ibsp, Igfbp5, Immt, Inha, Inpp5a, Irf2bpl, Itgb1, Kank1, Kdelr2, Klhl41, Pnp, Krcc1, Lamb1, Laptm4b, Ldb3,
Ldha, Ldhal1, Lman1, Lmcd1, LOC685548, LOC690109, Lrrc4b, Lsm5, Ltap1, Ltbp4, Marcks, Mdh1, Mef2a, Mgp, Mrfap1, Mrpl17, Mrpl41, Mrps7, Mtss1, Mxd4, Myadm, Myl3, Napa, Ndufa3, Ndufb5,
Ndufs2, Ndufv2, Nfib, Nid2, Nme2, Nnt, Nrep, Nudt4, Pabir1, Pacc1, Pacsin2, Palm2akap2, Park7, Pcbp1, Pcca, Pcolce, Pcsk7, Pde4dip, Pdp1, Pecr, Pgap6, Pgk1, Pitpnb, Pitrm1, Pkdcc,
Pkp2, Plec, Plpp3, Pmpca, Podxl, Polr2f, Pon2, Ppfibp1, Ppp1r3c, Ppp2cb, Prkar1a, Prpf6, Ptpn11, Pts, Pxdn, Qki, Rab5if, Rab6a, Rack1, Ran, Rbbp7, Rbis, Rbm8a, Rcan2, Rere,
Retreg1, Rhoc, Rnase4, Rnpep, Rpl10, Rpl12, Rpl23, Rpl29, Rpl32, Rpl39, Rps17, Rps19, Rps8, Rpsa, S100a16, Sdcbp, Sdhd, Selenof, Serpinh1, Sert1, Sh3bgr, Slc25a30, Slc25a4, Slc38a2, Sln,
Smad5, Smap2, Smpd1, Snw1, Snx3, Sod1, Son, Sorbs1, Sorbs2, Sparc, Sparcl1, Spink8, Spop, Stard7, Stmn1, Sts, Sypl1, Tagln2, Tceal8, Tcf4, Tcp1, Tfrc, Tgoln2, Timm10, Tmcc2,
Tmed2, Tmed9, Tmem11, Tmod3, Tnfrsf12a, Tpm1, Tpm2, Tpm4, Tpt1, Trak1, Trappc13, Trim35, Tsc22d1, Tsc22d4, Tsen34, Tspan12, Tspan3, Ttc13, Tuba1b, Tubb4b, Tubb5, Uba2, Ubl3, Ucp2, Ugp2,
Uqcrc2, Uqcrh, Vdac3, Vegfa, Vim, Wdr1, Wdr13, Wls, Wsb2, Xirp1, Ybx1, Ybx3, Ywhah, Zfand6, Zfp36l1
